Gene list: Lidocaine (hydrochloride)_RPMI-7951
Species: Homo sapiens
Database: Harmonizome dataset Tahoe Therapeutics Tahoe 100M Perturbation Atlas
Description: Lidocaine (hydrochloride) perturbation in RPMI-7951 cell line (Tahoe Therapeutics)
Set type: drug perturbation
Association: gene-drug perturbation associations by differential expression of gene following drug perturbation
Measurement: gene expression by RNA-seq

Increased expression (100):
- MYH9 (myosin heavy chain 9)
- FRMD4A (FERM domain containing 4A)
- PALM2AKAP2 (PALM2 and AKAP2 fusion)
- COL5A1 (collagen type V alpha 1 chain)
- CD44 (CD44 molecule (IN blood group))
- COL6A2 (collagen type VI alpha 2 chain)
- MMP14 (matrix metallopeptidase 14)
- NAV1 (neuron navigator 1)
- AGAP1 (ArfGAP with GTPase domain, ankyrin repeat and PH domain 1)
- AKAP12 (A-kinase anchoring protein 12)
- SMAD3 (SMAD family member 3)
- PSD3 (pleckstrin and Sec7 domain containing 3)
- IFI6 (interferon alpha inducible protein 6)
- AHNAK (AHNAK nucleoprotein)
- NRP1 (neuropilin 1)
- FAM20C (FAM20C golgi associated secretory pathway kinase)
- TRIO (trio Rho guanine nucleotide exchange factor)
- PLEC (plectin)
- MSN (moesin)
- COL7A1 (collagen type VII alpha 1 chain)
- FHIT (fragile histidine triad diadenosine triphosphatase)
- JARID2 (jumonji and AT-rich interaction domain containing 2)
- IQCJ-SCHIP1 (IQCJ-SCHIP1 readthrough)
- ANGPTL4 (angiopoietin like 4)
- ZBTB38 (zinc finger and BTB domain containing 38)
- EXT1 (exostosin glycosyltransferase 1)
- MAP4K4 (mitogen-activated protein kinase kinase kinase kinase 4)
- WNT5A (Wnt family member 5A)
- NPAS2 (neuronal PAS domain protein 2)
- SP100 (SP100 nuclear body protein)
- RUNX1 (RUNX family transcription factor 1)
- PLOD2 (procollagen-lysine,2-oxoglutarate 5-dioxygenase 2)
- HDAC9 (histone deacetylase 9)
- ITPR1 (inositol 1,4,5-trisphosphate receptor type 1)
- LOC112694756 (uncharaterized LOC112694756)
- COL6A1 (collagen type VI alpha 1 chain)
- COL4A2 (collagen type IV alpha 2 chain)
- H1-0 (H1.0 linker histone)
- HSP90AB1 (heat shock protein 90 alpha family class B member 1)
- FLNB (filamin B)
- STAT1 (signal transducer and activator of transcription 1)
- OGT (O-linked N-acetylglucosamine (GlcNAc) transferase)
- FNDC3B (fibronectin type III domain containing 3B)
- DCBLD2 (discoidin, CUB and LCCL domain containing 2)
- WWTR1 (WW domain containing transcription regulator 1)
- EIF2AK2 (eukaryotic translation initiation factor 2 alpha kinase 2)
- EEF2 (eukaryotic translation elongation factor 2)
- MX1 (MX dynamin like GTPase 1)
- PARP14 (poly(ADP-ribose) polymerase family member 14)
- ABCA1 (ATP binding cassette subfamily A member 1)
- LOXL2 (lysyl oxidase like 2)
- RNF213 (ring finger protein 213)
- SPTBN1 (spectrin beta, non-erythrocytic 1)
- IFI44L (interferon induced protein 44 like)
- STC1 (stanniocalcin 1)
- LPP (LIM domain containing preferred translocation partner in lipoma)
- RAD51B (RAD51 paralog B)
- PITPNC1 (phosphatidylinositol transfer protein cytoplasmic 1)
- NRIP1 (nuclear receptor interacting protein 1)
- SVIL (supervillin)
- MTSS1 (MTSS I-BAR domain containing 1)
- SERPINE1 (serpin family E member 1)
- HIVEP2 (HIVEP zinc finger 2)
- VEGFA (vascular endothelial growth factor A)
- DST (dystonin)
- PTPRG (protein tyrosine phosphatase receptor type G)
- HMGA2 (high mobility group AT-hook 2)
- IMMP2L (inner mitochondrial membrane peptidase subunit 2)
- APCDD1L (APC down-regulated 1 like)
- GBE1 (1,4-alpha-glucan branching enzyme 1)
- TOP1 (DNA topoisomerase I)
- FLNA (filamin A)
- MCL1 (MCL1 apoptosis regulator, BCL2 family member)
- TGFBI (transforming growth factor beta induced)
- SLC6A6 (solute carrier family 6 member 6)
- FAT1 (FAT atypical cadherin 1)
- SMYD3 (SET and MYND domain containing 3)
- ABL2 (ABL proto-oncogene 2, non-receptor tyrosine kinase)
- GLIS3 (GLIS family zinc finger 3)
- MLPH (melanophilin)
- COL5A3 (collagen type V alpha 3 chain)
- TPM1 (tropomyosin 1)
- NFATC2 (nuclear factor of activated T cells 2)
- HIVEP3 (HIVEP zinc finger 3)
- MED13L (mediator complex subunit 13L)
- SAMD4A (sterile alpha motif domain containing 4A)
- RPS17 (ribosomal protein S17)
- ACTN1 (actinin alpha 1)
- TPI1 (triosephosphate isomerase 1)
- FN1 (fibronectin 1)
- GRB10 (growth factor receptor bound protein 10)
- TMEM178B (transmembrane protein 178B)
- EML5 (EMAP like 5)
- PARD3 (par-3 family cell polarity regulator)
- DOCK5 (dedicator of cytokinesis 5)
- IGF2BP2 (insulin like growth factor 2 mRNA binding protein 2)
- TNIP1 (TNFAIP3 interacting protein 1)
- DDX5 (DEAD-box helicase 5)
- PPIA (peptidylprolyl isomerase A)
- AFDN (afadin, adherens junction formation factor)

Decreased expression (100):
VIM, FTL, HSPA5, HSP90B1, COL1A2, PTMA, GOLGA4, RPL35A, CENPF, TPM4, IER3, SRP54, RBPJ, TIMP3, TMSB10, CANX, KDM3A, RAB1A, TOP2A, LCORL, PDIA3, FKBP1A, P4HA2, ADM, KPNB1,
LMAN1, TFPI2, SEC31A, TPX2, RAB7A, ZFP36L1, SMC4, KDM5B, SLC25A36, ANLN, PNISR, MAP1LC3B, LGALS1, ERLEC1, EGR1, INSIG1, PDIA6, HMGA1, ENO2, FTH1, SUCO, ARF4, MMP12, BTG1, PLIN2,
RSRC1, EIF2A, RPL31, DIAPH3, GARS1, COPA, POTEF, SF3B2, IFIH1, MORF4L2, NUP58, GFPT1, FAM162A, TENT5A, TFG, UBA6, MKI67, MON2, HELZ, KIF4A, NREP, EIF2AK3, TRPC4AP, ZNF292, TAX1BP1,
HMGB1, HNRNPC, ECT2, IKBIP, APOLD1, CALM2, NAMPT, KMT2E, CALU, AAK1, CLIP4, TTK, LOC102724023, FOSB, ARL5B, NDRG1, AP3B1, LRRC23, ENO1, DYNLT3, ZNF148, RAB5A, MAPK6, UBR5, TMEM165
